Organism: Homo sapiens
Source: Enrichr library LINCS L1000 Chem Pert Consensus Sigs
Set type: genes differentially expressed after treatment with a drug or compound
Resource: https://maayanlab.cloud/sigcom-lincs/#/Download

Up-regulated or higher (244):
ACTB, AKR1B10, TEX30, CXCL12, FXYD6, MMP9, GLS, BEX1, DMD, EOGT, RBP4, IFI6, RHOD, CYB561, FBLN1, SEMA3C, DYRK3, SPRY4, AMDHD2, CRIP2, IDS, COL15A1, ALDH1A3, COL6A2, INSIG1,
ANO1, ISL1, IGSF3, SPIN1, AZGP1, EMP2, RIF1, MFAP5, C2CD2, WDR47, DKK1, TMEM259, CRYBG3, PFN2, FBXO11, DLGAP4, NUTF2, TMSB15A, STMN2, PNMA2, PDGFRL, PPP1R1A, BRIP1, PDPK1, LYN,
EPHX1, ACKR3, SCG2, NDUFS1, MBP, ETNK1, CCL20, LRP12, ENPP1, THBS4, EEF1A2, PTGER3, VTCN1, LHFPL6, ACADVL, GPRASP1, HSPA13, TLE4, ATP2B1, THBS1, L1CAM, TNFRSF21, TAC1, MSL1, ZNF532,
MYBL2, AURKB, ADO, TSPYL5, DLC1, KRAS, KLF11, HNRNPH2, DPYSL3, IMPA2, ANK3, PTP4A3, TNFRSF25, DPYSL2, MTMR9, NBEA, CYP1B1, EREG, ZNF706, BNC2, CD93, RIMBP2, PMM2, CCL2, SSH1,
HSPA1A, ARMCX1, AKR1C1, FOXD1, SFRP4, RBPMS, LAMP5, AK4, UCHL1, PLCXD1, ZNF586, LIF, HAND1, LAMA3, FOXM1, GRP, LRP8, MX1, PLXDC1, TYRP1, PEG10, TOGARAM1, EGR3, SLC25A32, MAP1B,
ZNF423, MAD2L1, STK10, AKR1C2, CHRNA3, CTSV, PROM1, NUP54, G0S2, IGF2BP3, SOAT1, DLK1, SLCO3A1, REEP1, PPP2R3A, STARD13, DSC1, TUBB2B, ELN, DMTF1, CALCA, TXNDC9, THBS2, CNOT7, HERC5,
MAB21L1, CTSA, ACADM, PTGIS, PRPH, ZBTB10, LBP, SLC39A14, TSPAN4, RNPS1, EFR3A, FGFBP1, PFKL, SRM, TES, SST, NCAM1, LPL, DBF4, S100A7, MTERF3, JMJD6, IARS2, METTL22, MEIS2,
PHTF2, SLC25A14, HOMER1, PUDP, RGS3, SOX11, TWIST1, FLG, ADCY9, DUSP5, DDR2, COL14A1, AMIGO2, SLIT2, SHCBP1, CALML5, GAS7, DACT1, CDC20, PDLIM7, EFNB2, ADGRL2, ANKRD27, PLOD2, STIL,
CARHSP1, INA, SYT11, NAP1L3, ZNF217, PENK, MGLL, NETO2, TUBA4A, HELLS, MATN2, RELN, LSM5, RTL8C, CADM1, DNAJA3, ALB, CASP3, LAMC1, PNKP, LAPTM4B, TAGLN2, DCLK1, MICAL2, CNOT4,
GPI, OXA1L, RAD54B, SHISAL1, GAL, KDELR1, COL1A1, ANPEP, KCNK12, RBP1, SEMA4C, CRABP1, SFRP1, PPIF, VDR, GSTM3, STK39, BIK, KIF14

Down-regulated or lower (244):
AAMDC, ACOT13, ACSF2, ACSL5, ADAM28, ADH5, ADIRF, AGR2, AGTR1, ALDH5A1, ALDH6A1, ALDOB, ANG, APOL2, AQP3, ARAP2, ARG2, ARHGDIB, BAG1, BASP1, BBOX1, BCCIP, BCL2L1, BCL6, BHLHE41,
BLNK, C1RL, CASP10, CAST, CCND2, CD320, CD40, CD81, CD8A, CD9, CD99, CDH1, CEACAM5, CFD, CHMP6, CHN1, CHPT1, CLDN7, CLNS1A, COL5A2, CP, CPA3, CSGALNACT1, CST1, CSTA,
CXADR, CXCL10, CXCL11, CXCL13, CXCL9, CYBRD1, CYFIP2, CYP4B1, DAB2, DACH1, DCXR, DEFA5, DEFA6, DHRS7, DNAJC12, DRC9, DUOX2, E2F2, ECI2, EDEM1, EDN3, EHD3, ENPP4, EPCAM, EXOSC4,
FAM107A, FDXR, FGFR3, FLI1, FYB1, GBP2, GCAT, GDI2, GIMAP6, GJA1, GNLY, GPM6A, GPM6B, GPRC5A, GPX1, GRB7, GRHPR, GSDMB, GZMA, GZMB, HBB, HDGFL3, HEBP1, HLA-DMB, HMG20B,
HOPX, HSPA8, ID3, IDO1, IFT46, IL18, IRS2, ITGB1BP1, ITPR1, KLK2, KLK3, KLRC3, KLRK1, KRT13, KRT18, KRT7, LIMCH1, LRP4, LTB, LXN, MAGEB2, MAL, MAP3K5, MAP7, MME,
MMP12, MMP7, MNDA, MREG, MSLN, MSMB, MUC2, MYLK, NCK1, NEBL, NEDD9, NME4, NNMT, NOTCH1, NOTCH2, NRN1, NTS, NUPR1, NUSAP1, OLIG2, PAEP, PAK1, PAN2, PCNA, PDGFRA,
PDK4, PDZD8, PGGHG, PIH1D1, PLAAT4, PLPPR1, POLR1D, POU4F1, PPM1H, PPOX, PPP3CA, PRF1, PSMB8, PSMB9, PTGDS, PTP4A2, PXDC1, RAB13, RARRES1, RBM34, RCN1, RGCC, RGS10, RIN2, RNASE6,
RND3, RNF167, RSAD1, S100A10, S100P, SAP18, SAT1, SAV1, SCD, SCD5, SCGB1A1, SELL, SERPINA1, SERPINB6, SERPINI1, SESN1, SET, SIK1, SIRT3, SLC14A1, SLC15A2, SLC16A4, SLC1A1, SLC2A5, SLC44A4,
SLC4A1, SLC7A7, SNX1, SORD, SPARC, SPINK4, SPINT2, SPOCK2, SPON1, STC1, SYBU, TACSTD2, TAOK3, TAP1, TARP, TBX3, TCEAL9, TCIM, TFCP2, TFDP2, TFF1, TGFBI, TGIF1, TJP2, TLR4,
TM6SF1, TMEM100, TMEM230, TMPRSS2, TOB1, TOM1L1, TRAPPC3, TRIM22, TRIM29, TRIP6, TSC22D3, TSPAN12, VAMP8, YBX3, ZBED2, ZBTB16, ZBTB20, ZDHHC11, ZNF395

Gene set: LX-1031
